Set: Itraconazole-1093 mg/kg in Corn Oil-Rat-Liver-3d
Species: Rattus norvegicus
Database: Enrichr library DrugMatrix
Set type: genes differentially expressed in rat or human cells and tissues after a compound
Resource: https://ntp.niehs.nih.gov/drugmatrix/

Up-regulated or higher (291):
Gys2, Slc25a10, Adh1c, Stard10, Mrpl18, Tmbim6, Rdh16, Aak1, Tob2, C9, Ankrd46, Alb, Bmp3, Ciao2a, Pbld1, Fkbp1a, Hsd17b2, Nme3, Hp, C1qbp, Tor1a, Ctsh, Acads, Ndfip1, Tmem223,
Bsg, Gabarap, Ces1e, Mpst, Tnfsf12, Mfsd2a, Lsr, Ptgis, Sc5d, Rpl39, Il6r, Atp5f1a, Stap2, Use1, Gamt, Amigo3, Slc17a5, Idi1, Rpsa, Nop53, Dhrs1, Erlin1, Gdi2, Cops9, Ak3,
Ldlr, Eef1b2, Acaa1b, Lamp1, Hsd3b7, Dpys, Prkaa2, Glul, Gmppa, Tmem248, Bet1, Nme2, Churc1, Swi5, Timm13, Mrpl9, Pnpla2, Grpel1, Gpr21, Maf1, Akr1d1, Slc38a3, Serpina3n, Hspa8, Map3k12,
Comt, Polr2c, Usp2, Hcfc1r1, Lamp2, Klf15, Iah1, Uox, Orm1, Ppp1ca, Nupr1, Bri3, Jade1, Urah, Baat, Pemt, Brd2, Cpt1a, S100b, Lurap1l, Gne, Gstm1, RGD1561181, Mcee, Arf4,
Fmo5, Arg1, As3mt, Mxd4, Tacr1, Arl1, Higd2a, Mpnd, Dnajc3, Ube2b, Cyp2a2, Ppp1cc, Fkbp11, Auh, Adhfe1, Mat2b, Hpn, Clic2, Sec22b, Kdelr2, Mat1a, Usp5, Slc40a1, Rnh1, Echs1,
Arf5, Ndufb8, Aspg, Atp5f1d, Mrps24, F5, Rpl18, Unc5a, Eif4a1, Stat2, Fh, Klkb1, Stat3, Stbd1, Slc38a4, Dmgdh, Dazap1, Yrdc, Ppp2r1b, Acad8, Camk1, P4hb, Pold4, Cib2, Etf1,
Ddx6, Nrbp2, Tmem176a, Sult1a1, Acsm2, Serpind1, Tmt1a, Anapc2, Agxt2, Proc, Sult1b1, Tpsb2, Slpi, Taldo1, Eef2, Cideb, Hadh, Gda, Ftcd, Nherf1, Jagn1, Msmo1, Macrod1, Ugdh, Xylb,
Slc27a2, Cfi, Gc, Eci3, Prdx4, Rps19, Manf, Akr1a1, Wbp1l, Ndufs7, Nit2, Npm1, LOC679725, Ttn, C4bpa, Gnb1, Nedd4, Srm, Agt, Esd, Desi2, Ctdsp1, Selenow, Polr2i, Isyna1,
Atp5po, Wfdc2, Nr3c1, Creg1, Prkd3, Folr1, Spp2, Slc10a1, Copa, Srsf5, Adh4, Ugp2, Cavin3, Lias, Gcgr, Rpl10a, Ssna1, Smim14, Acsl4, Atp5mc1, Hand1, Crym, Cyp2c6, Pacsin3, Rps3a,
Rps20, Fgb, Cldn3, Hprt1, Naxe, Pfkfb1, Serpina3m, Khk, Hoga1, Glyatl2, Acox2, Pacc1, Slc2a2, Uso1, Lamtor2, Asgr2, Acadvl, Plau, Hacl1, Enpp2, Fbp1, Tmem38b, Cd302, Furin, Gemin6,
Herpud1, Abhd14b, Itih3, Lcat, Sds, Ubl4a, Cyp2c11, Haao, Sdc2, Copb2, HSD3B, Cyp3a23-3a1, Fn3k, Map2k5, Nedd8, Mgat2, Btf3, Pdia4, Washc3, Slc37a4, Rbis, Slc2a5, Il6st, Trappc6a, Fmo3,
Pmm2, Hrg, Selenop, Nsa2, Azgp1, Armc10, Ndufs2, Ppif, Fth1, Hspa13, Zeb1, Nudt16l1, Mtarc2, Isoc2b, Serping1, Tnfaip1

Down-regulated or lower (309):
Aadac, Acaa2, Acadl, Acadm, Acat1, Acly, Acox1, Acsl1, Acsl3, Acss2, Acta2, Adipor2, Adora3, Adtrp, Agpat2, Ahcy, Aif1, Akr1c14, Ankrd13c, Anp32a, Anpep, Apcs, Apoa1, Apoa5, Apoc1,
Apoe, Araf, Arap1, Arhgef19, Asic3, Atf3, Atp1b1, Atp5mc3, Atp6ap2, Avpr1a, Babam2, Banf1, Bcap31, Bkgd, Bmal1, Btg2, C1qa, C1qb, C1qc, C3, C4bpb, Ca3, Calm2, Canx, Capn15,
Carhsp1, Cbs, Ccl6, Cd14, Cd74, Cdc50a, Cdkn1a, Cdo1, Cept1, Ces1c, Chka, Chkb, Chmp5, Cisd1, Clec4f, Clpx, Cmbl, Cox5a, Cp, Cpb2, Crat, Crot, Cth, Cxcl12, Cyb5a,
Cyp1a2, Cyp2c22, Cyp2e1, Cyp3a18, Dab2ip, Dapk1, Dcxr, Ddc, Ddhd1, Depp1, Dhtkd1, Dnase1l3, Dram2, Dus1l, Dynlt3, Ebp, Echdc1, Ehhadh, Ei24, Eln, Emc10, Emc3, Enpp3, Ephx1, Ephx2,
F10, Faap24, Fabp1, Fabp7, Fads1, Fads2, Fahd2a, Fbxw5, Fcna, Fermt2, Fetub, Flna, Fmo1, Fos, G0s2, G6pc1, Gadd45a, Gars1, Gbe1, Gck, Gckr, Ghdc, Gjb1, Glod5, Grhpr,
Gsta2, Gstt3, Gusb, H1f0, Hacd2, Hadhb, Helz2, Hmga2, Hmgcs1, Hsd17b6, Hspa5, Hspb3, Hspe1, Ibsp, Id2, Ier2, Insig2, Jun, Katnbl1, Kctd6, Klf6, Pnp, Kmt2b, Kynu, Ldha,
Ldhal1, Lipc, Litaf, LOC100125365, LOC120101643, LOC302085, LOC685548, Lrp1, Ltap1, Lypla1, Macroh2a1, Mag, Mal2, Maob, Mbl1, Mdh2, Me1, Mgst1, Mif, Mpc1, Mrpl15, Mrpl17, Mrps35, Mrps5, Mrps7,
Ndufa5, Ndufb11, Nfe2l2, Nlgn2, Notch2, Nptxr, Nr1h3, Nrep, Nsdhl, Osgin1, Otc, Pabir1, Pah, Papss2, Pdk4, Pecr, Peli1, Pgk1, Pgrmc2, Phb2, Pigr, Pitpnb, Pkdcc, Plbd1, Pmpca,
Pmvk, Pnrc1, Pon1, Popdc2, Ppa1, Ppp1r3c, Ppp4r3a, Prdx1, Prodh2, Psma5, Psma6, Psmb4, Psmb7, Psmc2, Psmd2, Psmd4, Psme1, Psme4, Psmg1, Pts, Pttg1ip, Rab38, Ran, Rarres2, Rbm8a,
Rbp1, Rcbtb2, Retsat, RGD1564906, RGD1565157, RGD1565889, Rida, Rnase4, Rnaset2, Rnf8, Rnls, Rpl23, Rpl32, Rpl6, Rps15, Rps17, Rps6, Sccpdh, Scp2, Selenbp1, Sephs2, Serf2, Serpina10, Serpina3c, Sert1,
Shfl, Sigmar1, Slc16a1, Slc19a2, Slc22a1, Slc22a18, Slc22a7, Slc25a25, Slc34a2, Slc38a2, Slc39a8, Slc45a3, Slc6a13, Smad5, Smpd1, Snw1, Sod1, Sparc, Spon2, Srd5a1, Ssx2ip, St3gal6, Stac3, Stmn1, Stmp1,
Stt3b, Sub1, Sult1e1, Sumo3, Tent2, Tfrc, Tmed2, Tmed9, Tmem205, Tmem256, Tmem97, Tpst2, Tpt1, Tram1, Tsc22d1, Tsku, Ttc13, Tubb4b, Txn1, Txndc15, Tyrobp, Ube2l6, Ubqln1, Upb1, Vdac2,
Vdac3, Vkorc1, Vps51, Vtn, Yipf1, Zfand6, Zfp36, Zfp36l1, Znrf1
